ACA
Homo sapiens, Enrichr library Proteomics Drug Atlas 2023

Set type: proteins whose abundance changes after treatment with a compound
Resource: https://www.nature.com/articles/s41587-022-01539-0

Up-regulated or higher (141):
ABCD4, ABHD18, ADARB1, ADM, AGFG2, ARL14EPL, ARL16, ASXL2, ATM, AURKAIP1, BCDIN3D, C2CD3, CCDC102A, CCDC18, CCDC85B, CCSAP, CDC25A, CDON, CFAP36, CFD, COA5, COL17A1, COQ10B, CPA4, CPAP,
CST6, DEPDC1, DERPC, DIPK1B, DNLZ, DNMT3B, DONSON, DPP8, DUSP5, DYRK2, EHF, EIF3C, ERG28, F3, FAM135A, FAR1, FBXO31, FCHO1, FOXRED2, FRRS1, GATA2, GLB1L2, HECW1, HHEX, HIPK2,
HIVEP2, HOMEZ, IFT70B, IQCB1, IQCJ-SCHIP1, IRAK2, KCTD17, KIF26A, KIFC3, KLF4, KLHL23, LCORL, LMO4, LMOD1, LRFN3, MAGEA12, MAP3K5, MGA, MLX, MRC2, MSANTD2, MYBL1, NDE1, NDEL1, NEU3,
NOCT, NOP16, NR1H2, NSUN3, OGG1, PAQR7, PCGF3, PCLO, PDE4DIP, PJA1, PLCB4, PLEKHA6, PLEKHH2, PLPP6, POLR3K, PPP1R35, PPP3CC, R3HDM2, RAD54L, REXO5, RGN, RGPD2, RGPD8, RNF220, ROR1,
RTN4R, RUBCN, RUNX2, SCARA3, SDHAF3, SEMA7A, SETD5, SGK3, SLC1A1, SLC2A13, SLC61A1, SNAPC1, SOCS2, TAF1D, TATDN2, TBC1D31, TGDS, TIMP2, TOB1, TOX2, TP53, TP73, TRAF3IP2, TRMO, TRMT44,
TSLIG1, TSPOAP1, TTC39B, TTC7A, TUBAL3, UBE2A, UPRT, WNT10B, ZDHHC9, ZMYND19, ZNF267, ZNF367, ZNF655, ZNF749, ZNF814, ZNF888

Down-regulated or lower (148):
- ABCC10 (ATP binding cassette subfamily C member 10)
- ADAM22 (ADAM metallopeptidase domain 22)
- ADCK1 (aarF domain containing kinase 1)
- ADIRF (adipogenesis regulatory factor)
- AGA (aspartylglucosaminidase)
- ALDH3B1 (aldehyde dehydrogenase 3 family member B1)
- ANKRD10 (ankyrin repeat domain 10)
- ARID3A (AT-rich interaction domain 3A)
- ARL6IP6 (ARF like GTPase 6 interacting protein 6)
- ARSD (arylsulfatase D)
- ATG14 (autophagy related 14)
- ATG4A (autophagy related 4A cysteine peptidase)
- ATG4D (autophagy related 4D cysteine peptidase)
- B4GALT3 (beta-1,4-galactosyltransferase 3)
- BBS9 (Bardet-Biedl syndrome 9)
- BCL9 (BCL9 transcription coactivator)
- CAVIN2 (caveolae associated protein 2)
- CCDC57 (coiled-coil domain containing 57)
- CCN3 (cellular communication network factor 3)
- CD58 (CD58 molecule)
- CD63 (CD63 molecule)
- CD99 (CD99 molecule (Xg blood group))
- CDKN1A (cyclin dependent kinase inhibitor 1A)
- CDKN1B (cyclin dependent kinase inhibitor 1B)
- CELSR2 (cadherin EGF LAG seven-pass G-type receptor 2)
- CFAP410 (cilia and flagella associated protein 410)
- CMTM4 (CKLF like MARVEL transmembrane domain containing 4)
- COPRS (coordinator of PRMT5 and differentiation stimulator)
- CSNK1G2 (casein kinase 1 gamma 2)
- CYP4F11 (cytochrome P450 family 4 subfamily F member 11)
- DALRD3 (DALR anticodon binding domain containing 3)
- DBNL (drebrin like)
- DNAJC6 (DnaJ heat shock protein family (Hsp40) member C6)
- DTD2 (D-aminoacyl-tRNA deacylase 2)
- DTNB (dystrobrevin beta)
- DXO (decapping exoribonuclease)
- ENDOV (endonuclease V)
- ETV6 (ETS variant transcription factor 6)
- FBXO17 (F-box protein 17)
- FHL1 (four and a half LIM domains 1)
- FRMD6 (FERM domain containing 6)
- FTH1 (ferritin heavy chain 1)
- FUT1 (fucosyltransferase 1 (H blood group))
- GDF15 (growth differentiation factor 15)
- GGT1 (gamma-glutamyltransferase 1)
- GLRX (glutaredoxin)
- GNPTG (N-acetylglucosamine-1-phosphate transferase subunit gamma)
- GPANK1 (G-patch domain and ankyrin repeats 1)
- GPRASP2 (G protein-coupled receptor associated sorting protein 2)
- GPRC5B (G protein-coupled receptor class C group 5 member B)
- GTF3A (general transcription factor IIIA)
- H1-0 (H1.0 linker histone)
- HAL (histidine ammonia-lyase)
- HBA1 (hemoglobin subunit alpha 1)
- HEXIM2 (HEXIM P-TEFb complex subunit 2)
- HOXB7 (homeobox B7)
- HSH2D (hematopoietic SH2 domain containing)
- HSPG2 (heparan sulfate proteoglycan 2)
- IER3IP1 (immediate early response 3 interacting protein 1)
- IFIT1 (interferon induced protein with tetratricopeptide repeats 1)
- IL10RB (interleukin 10 receptor subunit beta)
- IL6ST (interleukin 6 cytokine family signal transducer)
- ITFG2 (integrin alpha FG-GAP repeat containing 2)
- JMJD8 (jumonji domain containing 8)
- KLF3 (KLF transcription factor 3)
- KSR1 (kinase suppressor of ras 1)
- LAMC3 (laminin subunit gamma 3)
- LGALS1 (galectin 1)
- LGALS3 (galectin 3)
- LOC400499
- MCFD2 (multiple coagulation factor deficiency 2, ER cargo receptor complex subunit)
- METTL26 (methyltransferase like 26)
- MKS1 (MKS transition zone complex subunit 1)
- MPZL2 (myelin protein zero like 2)
- MYO15A (myosin XVA)
- MYO18B (myosin XVIIIB)
- NALCN (sodium leak channel, non-selective)
- NCOA4 (nuclear receptor coactivator 4)
- NEB (nebulin)
- NEIL1 (nei like DNA glycosylase 1)
- NFKBIE (NFKB inhibitor epsilon)
- NOL3 (nucleolar protein 3)
- NPDC1 (neural proliferation, differentiation and control 1)
- NRBP2 (nuclear receptor binding protein 2)
- NT5DC2 (5'-nucleotidase domain containing 2)
- OASL (2'-5'-oligoadenylate synthetase like)
- ONECUT2 (one cut homeobox 2)
- OPA3 (outer mitochondrial membrane lipid metabolism regulator OPA3)
- PBLD (phenazine biosynthesis like protein domain containing)
- PCMTD2 (protein-L-isoaspartate (D-aspartate) O-methyltransferase domain containing 2)
- PDE5A (phosphodiesterase 5A)
- PER2 (period circadian regulator 2)
- PHF1 (PHD finger protein 1)
- PIP (prolactin induced protein)
- PKHD1 (PKHD1 ciliary IPT domain containing fibrocystin/polyductin)
- PLA2G12A (phospholipase A2 group XIIA)
- PLCL2 (phospholipase C like 2)
- PPM1L (protein phosphatase, Mg2+/Mn2+ dependent 1L)
- PRG4 (proteoglycan 4)
- PRSS12 (serine protease 12)
- PTGES (prostaglandin E synthase)
- RAB19 (RAB19, member RAS oncogene family)
- RAC3 (Rac family small GTPase 3)
- RMDN2 (regulator of microtubule dynamics 2)
- RNF130 (ring finger protein 130)
- RNF17 (ring finger protein 17)
- RNF185 (ring finger protein 185)
- RPP25 (ribonuclease P/MRP subunit p25)
- S100A6 (S100 calcium binding protein A6)
- SELENOF (selenoprotein F)
- SEMA3B (semaphorin 3B)
- SGSM3 (small G protein signaling modulator 3)
- SIGIRR (single Ig and TIR domain containing)
- SLC25A44 (solute carrier family 25 member 44)
- SLC38A7 (solute carrier family 38 member 7)
- SLC39A11 (solute carrier family 39 member 11)
- SLC5A3 (solute carrier family 5 member 3)
- SNAP91 (synaptosome associated protein 91)
- SNX29 (sorting nexin 29)
- SPTBN5 (spectrin beta, non-erythrocytic 5)
- SRCIN1 (SRC kinase signaling inhibitor 1)
- STARD10 (StAR related lipid transfer domain containing 10)
- SYK (spleen associated tyrosine kinase)
- SYTL1 (synaptotagmin like 1)
- TATDN3 (TatD DNase domain containing 3)
- TCOF1 (treacle ribosome biogenesis factor 1)
- TIGD5 (tigger transposable element derived 5)
- TMC4 (transmembrane channel like 4)
- TMEM129 (transmembrane protein 129, E3 ubiquitin ligase)
- TMEM222 (transmembrane protein 222)
- TMSB10 (thymosin beta 10)
- TRIM2 (tripartite motif containing 2)
- TSPAN3 (tetraspanin 3)
- TTC9 (tetratricopeptide repeat domain 9)
- USP43 (ubiquitin specific peptidase 43)
- USP53 (ubiquitin specific peptidase 53)
- VAMP4 (vesicle associated membrane protein 4)
- VPS37B (VPS37B subunit of ESCRT-I)
- ZBTB44 (zinc finger and BTB domain containing 44)
- ZC3H12C (zinc finger CCCH-type containing 12C)
- ZDHHC23 (zDHHC palmitoyltransferase 23)
- ZNF236 (zinc finger protein 236)
- ZNF304 (zinc finger protein 304)
- ZNF440 (zinc finger protein 440)
- ZNF646 (zinc finger protein 646)
- ZNF721 (zinc finger protein 721)
- ZNF777 (zinc finger protein 777)
- ZNF791 (zinc finger protein 791)
